Pseudomonas aeruginosa_mouse_cultured airway epithelial cells_GDS3040_microbe:50
Mus musculus, Enrichr library Microbe Perturbations from GEO

Study: GDS3040
Set type: genes differentially expressed after infection
Resource: http://www.ncbi.nlm.nih.gov/geo/

Up-regulated or higher (302):
1200015M12Rik, 1200016E24RIK, 1500015A07Rik, 2410006H16Rik, 2610005L07Rik, Gpr15lg, C9orf72, 3930401B19Rik, Spmip11, 5830469G19Rik, Depp1, A130040M12Rik, Lbhd2, Coxfa4l3, Acod1, Adam28, Adm, Ahcyl1, AI845619, Akap12, Akr1b8, Ankrd37, Apobec1, Appl2, Arc,
Areg, Arg1, Arg2, Arhgdib, Arrdc4, Artn, Asb11, Atf3, Atf4, AU015263, AW112010, B4galt4, Bcl2l15, Bhlhe40, Birc3, Bnip3, Btg2, C1s1, C2, C3, Calcb, Casp4, Ccl20, Ccl5, Ccn1,
Ccng2, Cd177, Cd44, Cd68, Cd74, Cdc42ep2, Cdcp1, Cdkn1c, Ceacam1, Cebpd, Ch25h, Chac1, Chi3l1, Cited1, Cited2, Cldn4, Clic4, Csf2, Csf3, Csrnp1, Csrp1, Ctsc, Cxcl1, Cxcl16, Cxcl2,
Cxcl3, Cxcl5, Cxcr4, Cyba, Cybb, Ddit3, Ddit4, Dio1, Dnajb1, Dusp1, Dusp4, Dusp5, Dusp6, E430024C06RIK, Edn1, Edn2, Efna1, Egln3, Egr1, Egr2, Ehd1, Eif4ebp1, Entpd3, Epha2, Ereg,
Errfi1, Exoc3l4, Fabp5, Fam110c, Fam3d, Fcamr, Fcmr, Fgfbp1, Flnb, Flt3l, Fos, Fosb, Fosl1, Gadd45a, Gadd45g, Gas2l3, Gbp2, Gch1, Gcnt1, Gdf15, Ggt1, Glipr2, Gm14137, Gm15848, Gm3579,
GM3601, Gm7334, Gsdmd, Gk, H4c3, Hbegf, Herpud1, Hilpda, Hk2, Hmgcs1, Hmox1, Hpgds, Hs3st1, Hspa1a, Hspa1b, Hspa8, Icam1, Id3, Idi1, Ier3, Ifi202b, Ifi205, Ifngr2, Ifrd1, Ikbke,
Il13ra2, Il1b, Il1rn, Il6, Insig1, Irak3, Isg20, Itga2, Itgb6, Itln1, Jun, Junb, Klf4, Klf6, Krt16, Lif, LOC100505088, Lpin2, Lrg1, Ltb, Ly6i, Lyn, M6pr, Mab21l3, Maff,
Map3k8, Mmp13, Morc1, Mphosph6, Mr1, Msmo1, Mt2, Mthfd2, Muc2, Muc5b, Mvd, Myl7, Ncf4, Ndrg1, Nfil3, Nfkbia, Nfkbid, Nfkbiz, Noct, Noxo1, Nr4a1, Il4i1b, Oaf, Olfm4, Orm1,
Ovol1, P4ha1, Parm1, Parp8, Pdzrn3, Pfkfb3, Pglyrp1, Phlda1, Pigr, Pim1, Plac8, Plaur, Plet1, Plk3, Pmaip1, Ppp1r15a, Prdm1, Procr, Prss22, Prss30, Ptges, Ptgs2, Pthlh, Pvr, Rab20,
Rab32, Rasd1, Rassf6, Rdh11, Rnd3, Rnf19b, Saa3, Sat1, Sectm1b, Sema4c, Serpina3g, Serpina9, Serpinb2, Serpine1, Skil, Slc13a2, Slc1a1, Slc2a1, Slc2a6, Slc34a2, Slc3a2, Slc5a1, Slc5a8, Slc6a14, Slc7a11,
Slc7a5, Slco1a5, Slpi, Smox, Sprr1a, Sprr2d, Sprr2f, Sprr2h, Sqstm1, Srgn, St3gal1, Stc2, Steap4, Stom, Styk1, Tgif1, Tifa, Timp1, Tlcd3a, Tlr2, Tmem171, Tmem45b, Tmprss11d, Tnf, Tnfaip2,
Tnfaip3, Tnfrsf11b, Tnfrsf22, Tnfsf13, Tnfsf13os, Tnfsf9, Trib3, Trim10, Trim13, Trim15, U90926, Uox, Upp1, Vasn, Vcam1, Vegfa, Vnn1, Vnn3, Vps37b, W91776, Wfdc12, Wfdc18, Wsb1, Zc3h12a, Zc3h12d,
Zfand2a, Zfp36

Down-regulated or lower (298):
B230354K17Rik, Aldh3a1, Plce1, Nipa1, Abcc4, Ano1, Chsy1, Ttc36, Fmo3, Irgm1, Pex12, Ddi2, Tmem41a, Gpr155, Sox21, Fbxo17, Zfp637, Ifi44, Plscr2, Zbtb9, Card6, Fastkd5, Pkhd1, H2ac19, Pmepa1,
Mxd4, Zfp748, Ngef, Sphk1, 2010315B03Rik, Ntn4, Ccdc120, 1810019D21Rik, Midn, Tmt1a, Krt5, Lrrk1, Zbed4, Upf1, Zcchc3, Eef2k, Hlf, Zfp322a, Pmp22, Lrrn3, Dpy19l4, Bnc1, Zfp932, Rbak, Adcy2,
Gm16136, Zfp647, Dnase2a, AW046287, Pgap4, 1700007L15Rik, Wnk4, Padi2, Uqcc5, Hes6, Syde2, Exph5, Sulf1, Cyp4b1, 9130015G15Rik, D630039A03Rik, Cyp4f15, Nr3c2, Gfra1, Rflnb, Rfx7, G6pdx, Rptoros, Trim2, Slc16a12,
Tmem18, Krt15, Col17a1, Vsnl1, E2f7, Zfp955a, Man2a1, Ajuba, Ahnak2, Irs1, Nxt2, Zfp65, AI256396, Mgp, Kank2, Higd1c, Zbtb11os1, Adh1, Cul5, Hes1, Cavin4, Zfp866, Akr1c13, Ttc28, Zbtb5,
Gpatch8, Gm8801, Cyp2a5, 4933415E08Rik, Tasor, C79468, BB212172, Orai3, AI426330, Igip, Oip5os1, Otx1, Prdm15, Tst, Pdcd4, Smug1, Acsm1, Mical3, Slc6a15, Prr18, H60c, Miga1, Dst, Cep83os, Nsmaf,
9430025N12Rik, Tppp, Dcaf12l1, Cwh43, Mab21l4, Fbxl14, Dsel, Lgr6, 2010320M18Rik, Scaf8, Med16, Kitl, Zc3h4, LOC100504120, Fgf1, Zbtb45, 2810427A07Rik, Cavin2, Zmym1, Lrif1, Dbr1, Zfp119b, Arhgef26, Tmt1a2, Usp46,
Sft2d3, Upk3bl, Birc5, Mmp11, Cldn8, Rassf9, Mcf2l, Osbpl8, Ago4, Flvcr2, Ank, Slc26a2, Kif26b, Adh7, Rab27b, 9930012K11Rik, Krt4, Gm14326, Mettl18, Ablim3, Crtap, Lig4, Zfp871, Rbbp9, Pbk,
Pygb, Zbtb1, Mmd, Dapl1, Evpl, Ccnyl1, Zfc3h1, LOC100503611, Slitrk6, 9230114K14Rik, 1110002L01Rik, Plk4, Aox3, Fam13a, Nudt19, Hsdl1, Zfhx3, Acaa1b, Zfp696, Trim3, St3gal5, Nanp, Kti12, Ociad2, Asb13,
Csrnp2, Osbpl5, Zfp11, Cyp4a12a, Gsta2, Rnf169, Stk26, Cdk1, Slc35e3, Wdr82, Padi1, Gabrp, Glt28d2, Ovol2, Cckar, Tinag, Ski, Myh14, Otud1, Thap2, Fzd2, B230337E12Rik, Map3k5, Scnn1g, Tns4,
Irx5, Pkp4, Fbxo33, Ep300, Cdo1, Hexim1, Nuak2, Tmem14a, Fnta, Slc44a2, Casp8ap2, Zfp362, Lrrc26, Kdm1b, Hoxa2, Zfp251, Serinc5, Crim1, Sesn3, Sertad4, Tspyl4, Hoxb3, Slc16a7, Sprtn, Klhl42,
Poglut3, Cyp3a13, Ackr3, Osr1, Kbtbd7, Usp2, 2900054C01Rik, Trrap, Pkd2, Etfbkmt, Id4, Porcn, H2ac23, Wwc2, Kcnj13, Setd1b, Scgb3a2, Zfp608, Ctdspl, Zfp955b, Megf8, Zfp704, Rbms3, Zfp626, Slc12a2,
Gsta1, Aldh5a1, Cst6, 2310040G07Rik, Fstl1, Tmem250, Dmrta2, Ehbp1, Dmrt2, Cyb561d2, Zfp770, Aqp5, Prickle2, Cdc42bpg, Zfp551, Mtmr10, Klhdc8a, Slc36a1, Ube2d1, Myb, Wdfy2, Noa1, Csad
